Silenced gene: SERINC5
Species: Homo sapiens
Database: CM4AI KOLF21J CRISPRi Gene Perturbation Atlas, Harmonizome

Up-regulated genes (274):
ABHD2, ACO1, ACOT4, ACSM4, ACTL10, ADAT3, ADORA3, ADRM1, AFP, AGO3, AKR1A1, AKT1, AMBP, ANKRD2, ANKRD20A1, ANKRD34A, APCDD1L, APOBEC3D, APOL6, ARR3, ASCL3, ATP2C2, AURKC, AWAT1, BCL7B,
BKGD, BOD1, C13orf46, C17orf107, C1GALT1C1L, C1QL2, C9, CATSPERZ, CCDC9B, CCL27, CD160, CD22, CD8B2, CDH17, CEBPE, CELA3B, CERS1, CFAP157, CHCHD2, CHMP5, CHN1, CHRNA10, CHTF8, CLCF1, CLDN34,
CLEC18C, CMTM5, CNTN5, COX7A2, CPAMD8, CRYGN, CTNNA2, DBH, DCK, DDN, DLL4, DLX1, DLX2, DLX4, DNAAF6, DNAJC5G, DPEP2, DUSP9, DYNC2I2, DYNLT1, EBNA1BP2, ECM1, EFCAB12, EFNB3, ELMO3,
ESPNL, EVPLL, EXOSC2, FAM186A, FAM209B, FAM240C, FGFBP2, FMOD, FNDC1, FOXP3, FRG2C, G6PC1, GABRA1, GABRA6, GDA, GDNF, GFRA3, GJA1, GJB2, GK3, GNG10, GOLGA6L7, GOLGA8Q, GPR68, GPR78,
GPR85, GPRASP3, GRXCR2, H3C6, HDDC2, HMX2, HS6ST2, HSF4, HTR6, IDE, IFI27L2, IFIT2, IL5RA, ILRUN, IRF2BPL, IRX4, ITGB3BP, JAM3, JMJD6, KCNH1, KCNJ15, KCNU1, KCTD5, KDELR2, KLK4,
KLK5, KLK6, KRT15, LAMTOR4, LBHD1, LCA5, LHX6, LMTK3, LPAR5, LRIT3, LRRC63, LTC4S, MAFG, MAP1LC3C, MAP3K19, MCRS1, MINDY4B, MORF4L2, MRLN, MROH2B, MS4A6E, MSX2, MUC16, MYH13, MYL5,
MYOM3, MYT1L, NANOGNB, NBPF14, NCCRP1, NDUFA8, NDUFB6, NHLRC4, NKIRAS2, NLRC5, NMBR, NMUR1, NPIPB15, NR2F2, NR6A1, OCM, OLIG2, OR10A4, OR2J3, OR52E5, OR56A4, OR6B1, ORAI3, ORM2, OSBPL10,
OTOR, P2RX3, PABPC1L2A, PADI1, PCDHA13, PCDHB11, PCDHGA12, PCDHGA4, PCK1, PI16, PI4KA, PIAS2, PIK3CG, PIWIL1, PON1, POTEJ, POU3F3, PPM1M, PPP1R14C, PPP1R26, PPP2R1A, PRDM5, PRH2, PSORS1C1, R3HDM2,
RAD51AP1, RADX, RAG2, RBM34, RERGL, RHAG, RIPK3, RNF13, RPL18, RPL28, RPL39, RPS3A, RPS8, RSPH1, RWDD1, SAMD11, SAMD5, SCNN1B, SELP, SETBP1, SFTPB, SGPL1, SH3BP4, SHLD3, SHOX2,
SIGLEC16, SKOR1, SLC10A4, SLC11A1, SLC13A1, SLC22A13, SLC22A16, SLC23A3, SLC25A45, SLC26A1, SLC28A3, SLC6A13, SLX1A, SNAI2, SOX10, SP6, SPDYE2B, SRRM3, SUSD2, TBCB, TEX29, THYN1, TK2, TMEM100, TMEM229A,
TMEM52B, TMEM59L, TNFSF18, TREH, TRIM11, TRIM29, TRIM63, TRIM77, TRPC5OS, TRPM2, TRPV2, TXLNB, UPK3A, VAMP5, VAX2, VTCN1, VWA3A, VWA3B, XIRP2, ZNF337, ZNF541, ZNF593OS, ZNF831, ZSCAN21
